Organism: Homo sapiens
Source: Harmonizome dataset LINCS L1000 CMAP Chemical Perturbation Consensus Signatures
Set type: small molecule perturbation
Association: gene-small molecule associations by differential expression of gene following small molecule perturbation
Measurement: gene expression by L1000 assay

Increased expression (139):
- CTSK (cathepsin K)
- MSANTD2 (Myb/SANT DNA binding domain containing 2)
- UPF3A (UPF3A regulator of nonsense mediated mRNA decay)
- MXRA8 (matrix remodeling associated 8)
- SLC16A4 (solute carrier family 16 member 4)
- PTER (phosphotriesterase related)
- ZWINT (ZW10 interacting kinetochore protein)
- FMOD (fibromodulin)
- ANKRD17 (ankyrin repeat domain 17)
- SCAF4 (SR-related CTD associated factor 4)
- ATG14 (autophagy related 14)
- PDE10A (phosphodiesterase 10A)
- SAXO6 (stabilizer of axonemal microtubules 6)
- RERGL (RERG like)
- ZNF267 (zinc finger protein 267)
- MERTK (MER proto-oncogene, tyrosine kinase)
- GALNT12 (polypeptide N-acetylgalactosaminyltransferase 12)
- SALL1 (spalt like transcription factor 1)
- PPM1A (protein phosphatase, Mg2+/Mn2+ dependent 1A)
- TCIM (transcriptional and immune response regulator)
- MITF (melanocyte inducing transcription factor)
- GRIA2 (glutamate ionotropic receptor AMPA type subunit 2)
- NUDT13 (nudix hydrolase 13)
- CREBZF (CREB/ATF bZIP transcription factor)
- HGSNAT (heparan-alpha-glucosaminide N-acetyltransferase)
- DIP2C (DIP2 acetate--CoA ligase C (putative))
- PIK3C3 (phosphatidylinositol 3-kinase catalytic subunit type 3)
- PTPRC (protein tyrosine phosphatase receptor type C)
- MCM9 (minichromosome maintenance 9 homologous recombination repair factor)
- STK26 (serine/threonine kinase 26)
- GLRB (glycine receptor beta)
- UCHL1 (ubiquitin C-terminal hydrolase L1)
- WEE1 (WEE1 G2 checkpoint kinase)
- CA8 (carbonic anhydrase 8 (inactive))
- CCNT2 (cyclin T2)
- POLA1 (DNA polymerase alpha 1, catalytic subunit)
- MYLIP (myosin regulatory light chain interacting protein)
- SLC38A6 (solute carrier family 38 member 6)
- RBM19 (RNA binding motif protein 19)
- ALOX5AP (arachidonate 5-lipoxygenase activating protein)
- ME3 (malic enzyme 3)
- NSMCE4A (NSE4A component of SMC5/6 complex)
- ZNF518A (zinc finger protein 518A)
- ZNF43 (zinc finger protein 43)
- GTF3C3 (general transcription factor IIIC subunit 3)
- MAGED1 (MAGE family member D1)
- NME5 (NME/NM23 family member 5)
- SHLD2 (shieldin complex subunit 2)
- POLI (DNA polymerase iota)
- BLTP1 (bridge-like lipid transfer protein family member 1)
- ASAH1 (N-acylsphingosine amidohydrolase 1)
- TIAL1 (TIA1 cytotoxic granule associated RNA binding protein like 1)
- NCOA1 (nuclear receptor coactivator 1)
- PCLAF (PCNA clamp associated factor)
- LDHB (lactate dehydrogenase B)
- TGFBR3 (transforming growth factor beta receptor 3)
- REPS1 (RALBP1 associated Eps domain containing 1)
- BMPR1A (bone morphogenetic protein receptor type 1A)
- WDR19 (WD repeat domain 19)
- EXTL2 (exostosin like glycosyltransferase 2)
- PRDM10 (PR/SET domain 10)
- RIN2 (Ras and Rab interactor 2)
- STAM (signal transducing adaptor molecule)
- DCTN6 (dynactin subunit 6)
- RAB9A (RAB9A, member RAS oncogene family)
- ZBTB1 (zinc finger and BTB domain containing 1)
- PCCB (propionyl-CoA carboxylase subunit beta)
- TNFAIP8 (TNF alpha induced protein 8)
- ASXL2 (ASXL transcriptional regulator 2)
- SPP1 (secreted phosphoprotein 1)
- CHRDL1 (chordin like 1)
- CCL17 (C-C motif chemokine ligand 17)
- NDN (necdin, MAGE family member)
- TOX3 (TOX high mobility group box family member 3)
- TCTN3 (tectonic family member 3)
- PTPRM (protein tyrosine phosphatase receptor type M)
- ZNF37BP (zinc finger protein 37B, pseudogene)
- F13A1 (coagulation factor XIII A chain)
- SALL2 (spalt like transcription factor 2)
- DYNC2LI1 (dynein cytoplasmic 2 light intermediate chain 1)
- EVC (EvC ciliary complex subunit 1)
- CPQ (carboxypeptidase Q)
- NUP205 (nucleoporin 205)
- HTR2B (5-hydroxytryptamine receptor 2B)
- SETBP1 (SET binding protein 1)
- KIF2A (kinesin family member 2A)
- GATAD1 (GATA zinc finger domain containing 1)
- PSD3 (pleckstrin and Sec7 domain containing 3)
- ZNF423 (zinc finger protein 423)
- TBC1D12 (TBC1 domain family member 12)
- ING3 (inhibitor of growth family member 3)
- TMEM135 (transmembrane protein 135)
- RP2 (RP2 activator of ARL3 GTPase)
- MED17 (mediator complex subunit 17)
- MAGI2 (membrane associated guanylate kinase, WW and PDZ domain containing 2)
- CLIP1 (CAP-Gly domain containing linker protein 1)
- TRMT11 (tRNA methyltransferase 11)
- SEPTIN11 (septin 11)
- FBXL4 (F-box and leucine rich repeat protein 4)
- RPL23AP32 (ribosomal protein L23a pseudogene 32)
- IFT81 (intraflagellar transport 81)
- SYNE1 (spectrin repeat containing nuclear envelope protein 1)
- NFS1 (NFS1 cysteine desulfurase)
- IL7 (interleukin 7)
- ARID4A (AT-rich interaction domain 4A)
- WAC (WW domain containing adaptor with coiled-coil)
- CYP7B1 (cytochrome P450 family 7 subfamily B member 1)
- CCL13 (C-C motif chemokine ligand 13)
- FMO1 (flavin containing dimethylaniline monoxygenase 1)
- CD53 (CD53 molecule)
- WIPF1 (WAS/WASL interacting protein family member 1)
- ZEB2 (zinc finger E-box binding homeobox 2)
- ABCC4 (ATP binding cassette subfamily C member 4 (PEL blood group))
- GCFC2 (GC-rich sequence DNA-binding factor 2)
- QTMAN (queuosine-tRNA mannosyltransferase)
- NUP54 (nucleoporin 54)
- DPY19L4 (dpy-19 like 4)
- DNAJC10 (DnaJ heat shock protein family (Hsp40) member C10)
- S100PBP (S100P binding protein)
- FIRRM (FIGNL1 interacting regulator of recombination and mitosis)
- VRK1 (VRK serine/threonine kinase 1)
- STAM2 (signal transducing adaptor molecule 2)
- NKTR (natural killer cell triggering receptor)
- ACP5 (acid phosphatase 5, tartrate resistant)
- TMEM100 (transmembrane protein 100)
- ZFYVE26 (zinc finger FYVE-type containing 26)
- HMGN3 (high mobility group nucleosomal binding domain 3)
- BMP2K (BMP2 inducible kinase)
- TOGARAM1 (TOG array regulator of axonemal microtubules 1)
- ZMYND11 (zinc finger MYND-type containing 11)
- TASOR2 (transcription activation suppressor family member 2)
- SF3B1 (splicing factor 3b subunit 1)
- SLC25A40 (solute carrier family 25 member 40)
- DNAJC9 (DnaJ heat shock protein family (Hsp40) member C9)
- DYNLL1 (dynein light chain LC8-type 1)
- SEPHS1 (selenophosphate synthetase 1)
- MRTFB (myocardin related transcription factor B)
- SLAMF8 (SLAM family member 8)
- APPL1 (adaptor protein, phosphotyrosine interacting with PH domain and leucine zipper 1)

Decreased expression (344):
PRKACA, TPRA1, CTSD, TOLLIP, ANGPTL8, SCARB1, GAS8-AS1, ATG3, BCAS4, FKBP8, NDOR1, NAPA, CCDC134, DCAF15, CNOT3, ARFRP1, FUT1, TMEM259, ALOXE3, ALX4, C8G, FZR1, ZNF79, ADAM15, NR1H2,
EHBP1L1, INSL3, PTMS, SH3GLB2, BSG, PFDN6, PNPLA6, SLC4A3, DNAJB5, WDR46, CPTP, CC2D1A, SUPT6H, GCNT4, RSPH6A, PON1, DOHH, NCS1, CBX2, HSPB3, R3HDM4, BAK1, OXCT2, RPS6KB2, SUSD4,
CELSR3, RAB11B, ABHD8, MVK, ABCA7, ALLC, BRMS1, CBS, TXNL4B, PRKCE, PVR, MLLT1, PDGFB, C4BPB, MAPRE3, APCS, PLEKHO1, KLHDC3, TRABD, TNFRSF4, CLPB, ITIH1, PML, RARG, ZGPAT,
BET1L, POLR2E, PPP2R5B, CA5BP1, TMED9, FDPS, DAPK3, PLEKHH3, PROC, TES, TFAP2A, AGXT, ARRB2, EDC3, CALCR, FRMPD1, ASCC3, RNF25, TESK1, CRYBA4, CREB3, KLK10, C8B, GRK2, F2,
PPDPF, PMVK, MBD3, GLRA2, HRAS, BRSK2, SBNO2, SPMAP2, ST6GALNAC4, ADISSP, TRMT1, CYP2D7, TBXAS1, ATP6V0D1, ZYX, SRY, CNPY3, RAC3, TNNI3, PCYT1A, SURF2, PES1, GATA4, PRR15L, SAMD4B,
PFKFB1, MVD, HPR, MRPL28, STK10, PLA2G2F, CDC42EP1, HTR3B, MROH7, TWF2, MAPK8IP2, PCYT2, LMBR1L, ATAD3A, BAIAP2, SNCB, EPPK1, TMEM160, EEF1A2, TEF, FBXL6, SPI1, PDHA2, NOVA2, VAC14,
TNNT1, NUCB1, SH3BP2, PEA15, ZDHHC24, PPP6R2, BORCS6, ADAM11, CACNG4, CEND1, C6, UFM1, ELAVL2, TSSC4, ZDHHC8BP, FASN, POPDC3, FGF21, ARTN, USP5, ZNF787, NRBP1, GNRH2, ROGDI, CLDN11,
LILRA1, SYMPK, MRPL12, GALK1, DUSP21, MTA2, ITGA5, CDH13, CCDC85B, PIK3R2, WDR62, IL17RC, SARS1, TACO1, MYO9B, ABCD1, NDST1, TOP6BL, CDK9, DGKZ, ASGR2, C8A, FOXL2, TMEM53, ISOC2,
GANAB, SPOUT1, FRS3, PKN1, ATRNL1, BORCS8, FDXR, MTSS2, PON3, ECE1, MMP10, BMP10, ZBTB7B, GET1, PRPF31, SSNA1, EXTL3, FGF18, SLC6A9, MIIP, PLXNB2, PEX16, KCNQ1, SLC13A4, RGS3,
DNM2, TMEM59L, BFSP1, POU5F1P3, IRF3, PTPN14, AP2M1, PACS1, FZD9, XAB2, RANGAP1, IGFBP2, SH2D3A, SLC25A22, LLGL1, SMARCD2, TH, SLC16A3, INHBB, ABCB8, EXOSC5, DAGLA, SLC1A5, IRF7, PPP5C,
WNT7A, AMIGO2, ATP5F1D, TOM1L2, SLC26A1, OGDH, MAPK11, CAV1, ANAPC2, SHH, GIPC1, VWA1, TCP11L1, GNAI2, GABBR2, TAF6L, NEUROG2, DMRT1, GNAT2, PWWP3A, MGAT1, AANAT, LRRC3, E2F1, RHOG,
CACNA1E, SIGIRR, ATP8B3, HIF1AN, IL36R, PRAMEF11, POU3F3, DHX34, GCAT, DDX49, PYY2, LSG1, STXBP5L, MAN1B1, FLNA, MEST, TRIM46, S100G, APOBR, TUBA3D, LTB4R, NCLN, AGER, RAB40C, NCAPH2,
TACR3, OVOL2, AGPAT2, ERF, ADGRL1, PTPA, ERI3, SDHAF1, MAP3K11, TLN1, TP73, WNT3, SIGLEC9, CAMK4, CDT1, AAMP, APOC3, ENG, DHODH, AADAC, PGPEP1, COLGALT1, PRMT2IP, IL36G, DOC2B,
MYH13, PRR36, ILRUN, CCNE1, GTF2F1, CCDC9, TCP11, SGTA, NPFFR1, PPP1R37, RCC1, MAP4K2, MRPL2, RNF126, BFSP2, COPE, SOX2, ARHGDIA, CARS1

Gene list: BRD-K37019305
